Organism: Homo sapiens
Source: Harmonizome dataset LINCS L1000 CMAP CRISPR Knockout Consensus Signatures
Set type: gene perturbation
Association: gene-gene associations by differential expression of gene A following perturbation of gene B
Measurement: gene expression by L1000 assay

Increased expression (249):
SSBP2 PLCB4 MTUS1 MAGEA3 NELL2 FAM13A KCNK3 GABRE DROSHA SMC1A MAGEA12 IRS2 SORL1 SYNM DMXL2 EIF5 CXCL5 RBPMS GRK5 MGLL CD40 UBR4 HSPA1A MSX1 HNRNPA1
ADGRG2 MPPED2 CX3CL1 ADGRL2 LUC7L3 PTCH1 GNAS ABCC3 NCOR2 IRAK1 AGR2 NEFH NID1 ADAR TSPAN8 HS2ST1 PCSK1 LRP4 PRPF8 PCSK5 PBX1 RET HNRNPA2B1 DDX3X BCHE
OLFM1 TCIM TGFBI TBL1X LIMCH1 PDE10A HYOU1 AURKB TBX3 PAPOLA LARP1 KRT18 PRAME CFD DCLK1 SLIT2 DST ROBO1 NBEA GALNT7 BTBD3 PAFAH1B1 EPB41L3 KPNB1 TTC28
MATN2 CD163 CADM1 TENT5A TUBB2B RUNX1T1 TIMP1 PNISR CPS1 LGALS3BP PTBP1 ICE1 UBA1 RERE NAV2 WDR7 SIK1 ZNF638 FBXO11 GALNT2 SRSF6 EIF4G1 FOCAD STX16 PRKD2
TENM1 FAM193A ELAPOR1 CARD10 MET TNFRSF1A CEBPA ACADVL GOLGA8A AKR1B10 LPCAT1 AGAP1 SLC7A1 DMD ALDH1A1 UCP2 ZC3H11A VAMP1 SLTM MAGEA4 SLC20A1 TENT4A TKTL1 CPD TENM3
TNFRSF10B BCAT1 JAK1 TRIB3 LGR5 MACF1 DDAH1 PDE4D RTN2 REEP1 NBPF10 JADE1 LAMB1 RBM26 KLHL41 SERPING1 SDHAP1 RREB1 KBTBD11 PFAS HNRNPM DGKD AKAP8 AFF1 PLCB1
CXCL2 EEF1A2 IGF2R XPO7 RABEP2 USP7 FBP1 HNRNPH3 OS9 KCTD14 CAV1 SEC16A ELP1 THSD7A MID1 PKD1P1 MAP1B C1QB FOXF1 ACTC1 HSPA9 CDIPT ADAMTS3 MAGEA1 FGFR1
EPB41L2 HSPB8 PDHA1 CACNA2D2 PAN2 RBM6 PRKCA SRSF5 VCP ARNT2 L1CAM RBM10 STON1 CDK5RAP3 ESYT1 STC1 HIC2 PHKA2 CA3 GAREM1 DYNC1H1 KRT7 LAMB3 IARS1 ZBTB35
INSR GOLM1 TGOLN2 NUCLEOLIN SPRED2 DES ADAM22 POU4F1 SNX7 SNRNP70 USP9X DKC1 PPARG KDM3A SON YY1AP1 ZFAND5 GALC FNDC3B PIK3C2B NFIB AUTS2 SCGB2A2 COL15A1 DZIP1
TNPO1 MTCL1 RPS4Y1 FOXE1 MKI67 IL32 SPEN TRIP13 MPDZ SYBU ZC3HAV1 MMP2 MAGEA11 RUSC1 MKNK2 TMCC1 KMT2A S100A11 KIF14 PCDH9 SDHA ADIPOR2 ARGLU1 F13A1

Decreased expression (250):
LCN2, THBS1, S100A9, HTRA1, S100A7, THBS2, S100A8, CD59, RPA3, CD48, FAM162A, PRKAR2B, DNAJB9, LST1, SFRP4, PHLDA1, CXCL12, LTF, GOLT1B, FST, FIS1, BBOX1, ZNHIT1, TACSTD2, NPIPB3,
IL1RN, NDUFB5, MMP9, RPL26L1, RNASE1, TMEM14B, CTSD, GSTO1, NDRG2, GJA1, PECR, CSTA, CA2, EVI2A, HIGD1A, ITGAE, KLK6, BAMBI, ARPP19, TEX30, MPC2, PDCD10, MAGT1, COMMD8, GPX1,
MT1E, EAF2, MRPS33, BEX4, LGALS2, CST7, ADIRF, CLDN8, CKS2, AZGP1, RSL24D1, ACP5, CXCL14, H1-2, ATP6V1D, LYRM4, CD52, BCL2A1, SAR1B, TM7SF2, BTK, RGS10, RGS1, NDUFB7, VCAM1,
EFHD1, SLC17A5, NPY1R, PTK2B, CD9, TMEM158, C1orf54, DEFA4, SAT1, AKR7A3, PRG2, DNASE1L3, LRRC15, DNAJC15, GUCY1A1, ZNF91, DEFB1, KRT6B, CRELD2, COX7A2, PAM16, SKAP2, AK4, PEG3, CLC,
PIN1, LYPLA1, H2AC25, BPI, SPINK2, COPS2, TRAPPC6A, CRYAB, APOBEC3G, CRYL1, COMP, CLDN3, TSNAX, CEL, PLAAT4, ATP6V1H, HSBP1, FRZB, TXNDC9, MSMO1, ESR1, SNCA, ARID4A, NDUFA7, SLC5A6,
POLR2D, RGS4, ZNF264, MICAL2, EAPP, SERPINF1, PI3, CAPZA2, HBD, GATC, FXYD3, SCAND1, TIMP3, AOC1, LXN, COG7, KLK7, TIMM8B, ECI2, S100A12, SKP1, EIF5A, IPO13, F3, ATF3,
CAPN1, IFI6, TSPAN1, NXT1, MAP7, SUGCT, GLO1, CAPG, GABARAPL2, KRT5, ACOT13, RPS5, SLC27A2, CD177, SPON1, PSMA6, PITX3, FOS, CLEC2B, GTPBP8, SURF1, FOXC1, KRT19, CLDN7, CHI3L1,
STX8, MRPS18A, DCXR, COL10A1, GUK1, ZNF277, HPGDS, COX7B, ATP5F1C, CHMP5, SPRR1A, POLB, RBX1, CLDND1, SNRPG, ZG16, DCUN1D4, GALNT3, BPHL, RNASE6, RAB25, SH3BGR, MRPL17, KRT23, IFT25,
CTSK, CYB5A, ORC4, TMEM50B, CD300A, ENPP1, H2AC13, ESRP1, HLA-DOB, CETN2, PTP4A1, CD1C, CD58, ATP5MF, OAT, UGCG, CPVL, PEX2, FGGY, LSP1, GPR137B, DCTPP1, QRSL1, ZNF652, LY86,
ZFAND1, ADO, CMC2, TUBB2A, ARL4C, WASHC3, ATP6V1F, HSD17B8, MREG, CDC42, DPEP1, IDH2, H2AC14, IRF6, CRBN, CNN3, HERPUD1, KRCC1, GTF2H5, CACNA1A, GPNMB, POLR2F, TRIB2, DCN, PPIF

Set: ETV7
ets variant 7. The protein encoded by this gene belongs to the ETS family of transcription factors, which is a large group of evolutionarily conserved transcriptional regulators that play an important role in a variety of cellular processes throughout development and differentiation, and are involved in oncogenesis as well. This protein is predominantly expressed in hematopoietic tissues. Several alternatively spliced transcript variants encoding different isoforms have been described for this gene (PMID:11108721).[provided by RefSeq, May 2011] (NCBI Entrez Gene Database, 51513)
Link: https://ncbi.nlm.nih.gov/gene/51513
